Organism: Homo sapiens
Source: Harmonizome dataset LINCS L1000 CMAP Signatures of Differentially Expressed Genes for Small Molecules
Set type: small molecule perturbation
Association: gene-small molecule associations by differential expression of gene following small molecule perturbation
Measurement: gene expression by L1000 assay

Increased expression (54):
CPE, DDX3X, TMEM158, RNASE6, CXCL9, CEACAM5, CXCL10, DENND1B, CHAC1, CXCL11, INA, SHB, TRD, STS, VLDLR, CXCR4, CITED2, RAI14, FGL2, GALC, CRABP2, GJA1, PRUNE2, HLA-DQA1, TRDV3,
NR1H2, CHGB, TRIB2, P3H2, H1-2, ITGA8, CRIM1, CREB1, TRIB3, INHBB, RGCC, TNFRSF21, INSM1, EXT1, GBP1, ASS1, UBE2J1, MAOA, A2M, SLC5A3, 1060P11.3, TNFSF10, VEGFA, TCTA, EPB41L3,
CD86, ARG2, RND3, PLA2G4A

Decreased expression (31):
AGR2, AREG, ATP9A, CXCL8, DEFB1, DKK1, DSP, FAM171A1, FOLR1, GOLM1, GRB14, HOMER1, HOXC6, JPT1, MARCKSL1, MSX1, PCDH9, PPIF, RAB40B, RAB4A, RPS11, RPS26, SERPINA3, SET, SLC19A2,
SORD, SOX9, SRPX, TESC, TGFBR2, TSPAN8

Set: BRD-K46556543_Canrenoic acid potassium salt_HCC515_24.0_h_10.0_um
